CLEC6A
Homo sapiens, Harmonizome dataset LINCS L1000 CMAP CRISPR Knockout Consensus Signatures

C-type lectin domain containing 6A (NCBI Entrez Gene Database, 93978)

Link: https://ncbi.nlm.nih.gov/gene/93978
Set type: gene perturbation
Association: gene-gene associations by differential expression of gene A following perturbation of gene B
Measurement: gene expression by L1000 assay

Increased expression (250):
DKK1, DLK1, PLK1, NCOA3, ANXA6, PRKCA, GUCY2C, FABP7, PEG3, PHLDA1, KYNU, KCNJ16, PROM1, HTRA1, LCN2, TIMM22, S100P, TCN1, S100A10, ADO, CDH2, TRIB2, HACD1, NEBL, CLDN10,
RRAGD, RNASET2, PHYH, COLEC11, C7, ALCAM, RHOBTB3, SPRY2, PCSK1N, COPS7A, CYBA, NDRG2, CPVL, DHRS2, DDX11, MMP7, FOXC1, GLDC, COG7, ID4, NPIPB3, TFF1, XYLT1, RGS4, SRC,
DIRAS3, ABHD2, IDH2, CRYAB, ZIC1, SLC27A2, EGR2, IGFBP4, KLHDC8A, AGR2, RARRES1, H2AX, ERAP2, ACTA1, QPCT, NTS, CHGB, PPM1H, BAX, CX3CR1, DLST, RNF167, GABRP, GLIPR1, IRX5,
CYC1, HOXC6, ZNF274, HS3ST1, ANGPT1, FAM171A1, PADI2, AKT3, IFRD2, IRF4, EGR1, WWTR1, HS2ST1, TRAF4, SELL, ZNF91, ADAM28, GPI, BMP4, VCAN, CSGALNACT1, FXYD2, SLC2A10, GREB1, ACTA2,
LRRN3, MAL, CLIC3, FKBP10, ZMAT3, ACTC1, DPYSL2, TSPOAP1, NFAT5, FCN1, GPM6A, NPTX2, GNAI1, ATP8B1, AKAP12, PCDH9, ENC1, MUC5AC, GATA6, CCNA1, CREB3L1, GPX2, MFAP3L, RCAN1, FMO2,
FAM107A, CGA, TARP, MARCKSL1, SORL1, SAMHD1, GPR137B, ASCL1, NRCAM, PRKD1, BIN1, WSB2, METRN, PHB2, PFKP, MB, ANK2, AOX1, ZNF652, PDLIM5, TMEM158, PKM, LGALS2, ARHGEF28, ELF5,
GNG4, HAS2, RRS1, SPINT2, LAMP5, MAMLD1, SLC47A1, ALDH3B2, CXCL12, AK4, SLC16A4, DALRD3, LEFTY1, F3, NT5DC2, KRT19, FBLN5, GATD3, LYZ, CCDC81, RHOF, TNNC1, AGT, TUBB2A, ERMP1,
WFDC1, WFS1, EDNRB, EHD1, TESC, CDC42SE1, ISOC2, CDC42, ANO10, LTF, PRR11, DMD, TBC1D4, MAPRE2, PITPNC1, USP14, CLDN8, FNDC4, SELPLG, LIPG, UGCG, AMOTL2, COG2, FDXR, ALDOA,
CEP15, CHI3L2, FGFR4, FCER1A, CCN2, COL4A3, CST3, FPGS, LGALS3, SNCA, TPBG, P3H2, SNHG14, CHST2, NRXN2, SYNJ2, CALB1, CALB2, EDN1, INAVA, GATAD2A, GDI2, ANXA2, TRIM36, KIF3B,
TCF21, RAB3B, MEG3, HOMER1, UGT2B28, GRWD1, PLLP, CSTA, ASRGL1, CEMIP, MAP3K5, SH3GL2, POLR2I, TNNT1, DIXDC1, PRKCQ, RAP2A, SOX10, RAB11FIP1, SORD, PIK3CD, CDC20, RASL11B, BCAS1, DDB2

Decreased expression (249):
IFI27 DNAJA3 CXCL14 JCHAIN CXCL10 CD320 LOXL1 MECOM HSPB1 CFB CHN1 PCK1 SCGB1D2 CXCL11 GREM1 STXBP2 MAOA RPS4Y1 HSPA1A SLC16A1 ARNT2 CAV1 COL15A1 SPRED2 BTG3
IFIT1 ASPN DYNLT1 TIMP3 FOXF1 LRIG1 SNX13 EIF1AY RSAD2 RNASE1 CDH5 SLC30A1 CLIC2 ADGRF5 IFI44 CD40 MGLL MT1M WDR7 FAM13A CXADR MX1 CD93 FBLN1 A2M
NXN FABP4 AQP1 RGCC DEPP1 SPARCL1 CCL20 PPL PLA1A ADIRF EGFL6 PBK ISG15 CD34 LUM IFIT3 CYB5A IFI44L PDE2A CCL8 RGS5 KDM5D MXRA5 TCF12 GRIA2
GOLM1 IFIH1 LAMB3 FBLN2 LMO3 KCNJ2 STOM RAPGEF5 RCOR1 BST2 SHC1 GNG12 CTSK MTUS1 OAS3 NETO2 C4BPA GALNT7 COL17A1 NEK3 SAMSN1 PTGS2 FBXO11 COLEC12 PCDH17
HOXD1 E2F2 SCGB2A2 MFAP4 UGT2B17 CNIH4 TPSAB1 AMDHD2 LGALS3BP EFNA1 COL3A1 PRSS21 FABP5 ZBED2 CD46 CXCR4 DDX60 MMP13 DAAM2 TNFAIP8 TMSB15A FIS1 SELE BCHE SELENBP1
SELENOP MALL SCUBE2 PDE10A SLBP SLC39A14 CA12 CCL19 REV1 SFTPB LIMS1 LCP1 DCLK1 MEIS1 FKBP11 APOLD1 CD99 APLP2 MFAP2 CPM XPO7 TMPRSS4 DESI1 TAX1BP1 ACKR3
CXCL9 HIVEP1 NAT1 MMP1 ABHD3 KRT15 FGFR2 ID1 BSG RAB38 ERLIN1 PDGFRL CENPU INPP5A KRT6B ADAR FOXF2 FKBP4 RAPGEF2 HECA PLA2G4A ANKS1B RNF38 NVL IFI16
RAD51AP1 FGG ESR1 GJA1 MFAP5 SEPTIN10 CACNA2D2 ECHDC3 OAS1 MEP1A CAMSAP2 CD209 FABP1 ABCC4 CLEC3B C1S TNFSF13B IL11RA TIPARP SOD2 MOXD1 ADAMDEC1 F13A1 CST6 SETBP1
COL6A2 ZNF532 ISCA1 FZD6 SPTSSA PSMA3 DPEP3 RBX1 EMC2 ORC1 KIAA0040 MMP11 S100A2 CCL2 SLURP1 CEACAM1 SYBU TFF3 HMGB1 NR5A2 SUN1 G0S2 SLCO3A1 CASP7 TSPAN13
EMP1 MAP3K7CL PLXNC1 TMEM59 ZC3H11A AREG HOXB2 NCOA2 DCTN6 MTX2 DNAJA1 IGF2R ENPP2 TSPAN9 MYO1B TRIM22 PAXIP1 DOCK9 AZGP1 MYO1D FBXO34 CDKN2C PDGFC MEOX2
